# PPIL3

Organism: Homo sapiens
Source: Harmonizome dataset CM4AI KOLF21J CRISPRi Gene Perturbation Atlas
Set type: gene perturbation
Association: gene-gene perturbation associations by differential expression of gene A following perturbation of gene B
Measurement: gene expression by RNA-seq

peptidylprolyl isomerase (cyclophilin)-like 3. This gene encodes a member of the cyclophilin family. Cyclophilins catalyze the cis-trans isomerization of peptidylprolyl imide bonds in oligopeptides. They have been proposed to act either as catalysts or as molecular chaperones in protein-folding events. Alternative splicing results in multiple transcript variants. [provided by RefSeq, Sep 2008] (NCBI Entrez Gene Database, 53938)

Increased expression (252):
GNLY, OVOL3, HSPB6, TRAT1, HLA-DOB, F7, CRHBP, TP63, TMEM121, NR1I3, TSGA10IP, KNG1, IZUMO3, COLEC10, GP1BA, LDHD, P2RY8, FAM153A, HTR1E, ADH4, CCDC163, LGALS9, CABCOCO1, PLA2G10, MMRN2,
ZBED3, TAP2, PEX11B, GJB1, RPEL1, PNLDC1, AADACL3, DAPP1, OLIG1, RAMP3, DRICH1, MRPL53, SPINK1, SMCO3, PCDHGA11, PGAM2, MILR1, ERN2, TNFSF15, AZGP1, PLIN5, LRG1, C21orf140, TDRD9, RGPD4,
SOST, CD68, PTGS1, BMP3, RAPGEFL1, TMCO5A, NCKAP1L, TRPV3, THSD1, GABRA6, GYPE, PRDM1, CA6, C2orf78, TRIM72, TRIM73, SLC39A5, KLLN, MPO, IRF2-DT, SPI1, PKD2L1, PDF, ANO6, ZNF446,
SPATC1, SMC6, DLK1, GDF7, SAA2, BNC1, MYH6, MYO5C, SPAAR, GREP1, SERTM2, GARIN5B, H2AP, TAFA3, CALHM5, SPACA9, CCDC9B, OTOF, CELA2A, S100G, CCR4, SPDYE6, AKAP3, TSSK6, TMPRSS11D,
PLEKHG7, STKLD1, CD96, MYO7B, NKAPL, IGFL3, LBHD1, IL12RB1, KLHL33, C6orf118, KCNT1, C1QL3, CFAP45, SLC9A2, MYH13, TACSTD2, FCER2, OLAH, HMCN1, IL22RA1, ARHGAP20, TPSB2, CREG2, PAGE4, PSKH2,
ALDH3B1, MAB21L2, BCO1, MS4A7, PPP1R14C, P2RX3, DNAJC12, DUOX2, LDLRAD2, APLNR, SHOX2, RGS13, OR56A3, OR56A4, EXTL1, POF1B, BTNL3, ARR3, KRT222, KDM2B, HLA-DQA1, GFY, IGIP, ERVV-2, GPR150,
CITED1, SERPINB3, PLA2G2C, SLC17A6, CCDC170, LRRC26, CDH26, CTRB1, BCL2L15, CHIT1, PRR35, CTXN2, ANKRD53, TPPP3, ITGAM, SYNGR4, NR5A1, OR4D1, SOSTDC1, ART3, CCDC154, ITGBL1, DCAF8L2, MMP12, SLITRK3,
PPP1R3A, FUT3, PPP1R3D, LAMP3, PADI1, CD80, KAZN, TGM6, TGM5, SYTL4, LHB, TMPRSS13, TMEM45B, LRRC31, EIF3CL, DNAH8, DDX4, CASS4, RANBP10, GPRASP1, ERMN, CD34, GP1BB, PRF1, FXYD3,
IL17C, RORC, ZMYND15, ARL11, MYOZ2, SP100, FOXB2, CARD6, EMSY, ARMC3, COL4A6, GNB5, ZNF142, DYSF, DIMT1, NDNF, DAND5, RGL4, PCDHB16, SPATA20, MRNIP, AP3B2, MMP19, C8orf34, PLEKHG4B,
RBFOX3, PRR11, EYA2, NANS, PRPF31, EIF3H, ZNF514, VCL, MYPOP, DCC, PLCD1, MGLL, NCKAP5, REST, RRP36, DHX16, FDXACB1, PYGO1, PABPC4, ME3, DNTTIP2, CSTPP1, MUC4, DAGLA, INO80C,
C8orf88, CARD8

Decreased expression (115):
GAL, CMYA5, KCP, STBD1, ZNF763, SPAG4, ANTKMT, SCIMP, SYCP3, FRMPD1, TICAM1, CACNA2D4, FAM186B, TDRD1, STYXL2, MRPS30, KRT19, PHF13, AKR1D1, IRX5, EPHX4, GDNF, C1orf53, CXCL5, SLC5A9,
MCOLN1, NUDT17, OAS3, LHX1, FIG4, PFKFB3, GABRE, HCK, PCDHGA9, NRIP2, SPEF1, SERP2, TMPPE, FAM209A, IRGM, SERPINB8, TP53INP1, KRTAP5-11, ATP5PO, TMEM276, KLHDC8A, MTARC2, EPHA5, GHDC, ELOVL4,
POLR3F, SNX19, WDR5, THUMPD1, METTL18, XKR5, RPS3, PVALB, PITHD1, ATP6V1C2, LSM3, DDX28, HOMER1, MPZL2, EFNA2, EVI2B, POU3F4, CFAP52, RCC2, TAOK2, LUC7L3, CHCHD5, PPP2R3B, SCARF2, TYRO3,
TTC14, EEF1AKMT4, SOCS6, ATXN7L3B, ATG4C, RIMS4, KPNA1, SSB, SACS, TMT1A, PPAT, SLCO5A1, CLK1, FAM133A, AP2M1, LRPAP1, GPN3, NOB1, TMEM167A, IRAK1BP1, NDUFA3, RPS15A, C14orf119, MGAT2, ZNG1F,
AGPAT1, SRRM2, TLCD3A, CWC15, TTLL1, OTOGL, SOWAHC, PPIH, PRPSAP1, ZNF511, GALNT4, MAK16, YIPF3, KARS1, SFT2D1
